# 5286656-889

Organism: Homo sapiens
Source: Harmonizome dataset CMAP Signatures of Differentially Expressed Genes for Small Molecules
Set type: small molecule perturbation
Association: gene-small molecule associations by differential expression of gene following small molecule perturbation
Measurement: gene expression by microarray

Increased expression (98):
- STS (steroid sulfatase)
- SLC22A4 (solute carrier family 22 member 4)
- SUGP1 (SURP and G-patch domain containing 1)
- NF2 (NF2, moesin-ezrin-radixin like (MERLIN) tumor suppressor)
- ZZEF1 (zinc finger ZZ-type and EF-hand domain containing 1)
- CYP1A2 (cytochrome P450 family 1 subfamily A member 2)
- FCMR (Fc mu receptor)
- SEMA3F (semaphorin 3F)
- SPRED2 (sprouty related EVH1 domain containing 2)
- ABCA2 (ATP binding cassette subfamily A member 2)
- CSPP1 (centrosome and spindle pole associated protein 1)
- MPPE1 (metallophosphoesterase 1)
- TOP3A (DNA topoisomerase III alpha)
- TH (tyrosine hydroxylase)
- KCNH2 (potassium voltage-gated channel subfamily H member 2)
- PRUNE2 (prune homolog 2 with BCH domain)
- FAABTP (fatty acid amide binding transmembrane protein)
- CLCN7 (Cl-/H+ antiporter 7)
- MLX (MAX dimerization protein MLX)
- ST3GAL6 (ST3 beta-galactoside alpha-2,3-sialyltransferase 6)
- ALDH1A3 (aldehyde dehydrogenase 1 family member A3)
- SEC14L2 (SEC14 like lipid binding 2)
- PRMT2IP (PRMT2 interacting protein)
- HMOX1 (heme oxygenase 1)
- CCNB1IP1 (cyclin B1 interacting protein 1)
- STAT5B (signal transducer and activator of transcription 5B)
- IBSP (integrin binding sialoprotein)
- ZNF268 (zinc finger protein 268)
- PTPN2 (protein tyrosine phosphatase non-receptor type 2)
- KLHL22 (kelch like family member 22)
- EDAR (ectodysplasin A receptor)
- ARID3B (AT-rich interaction domain 3B)
- BTN3A3 (butyrophilin subfamily 3 member A3)
- NUS1P3 (NUS1 pseudogene 3)
- DLX2 (distal-less homeobox 2)
- PPIL2 (peptidylprolyl isomerase like 2)
- DCLK2 (doublecortin like kinase 2)
- PSG9 (pregnancy specific beta-1-glycoprotein 9)
- ASPH (aspartate beta-hydroxylase)
- TTC9 (tetratricopeptide repeat domain 9)
- FHL1 (four and a half LIM domains 1)
- ZNF37BP (zinc finger protein 37B, pseudogene)
- PPP2R5B (protein phosphatase 2 regulatory subunit B'beta)
- HLA-DPA1 (major histocompatibility complex, class II, DP alpha 1)
- SEC24D (SEC24 homolog D, COPII component)
- TUBGCP3 (tubulin gamma complex component 3)
- EIF4E2 (eukaryotic translation initiation factor 4E family member 2)
- MAG (myelin associated glycoprotein)
- PLK4 (polo like kinase 4)
- CBLIF (cobalamin binding intrinsic factor)
- PSMB1 (proteasome 20S subunit beta 1)
- GJA8 (gap junction protein alpha 8)
- AMH (anti-Mullerian hormone)
- OSGIN1 (oxidative stress induced growth inhibitor 1)
- TUBA3C (tubulin alpha 3c)
- C1orf159 (chromosome 1 open reading frame 159)
- NRF1 (nuclear respiratory factor 1)
- ZNF532 (zinc finger protein 532)
- UBTD1 (ubiquitin domain containing 1)
- TNFSF10 (TNF superfamily member 10)
- CCP110 (centriolar coiled-coil protein 110)
- BCORL1 (BCL6 corepressor like 1)
- CYP1A1 (cytochrome P450 family 1 subfamily A member 1)
- ROCK2 (Rho associated coiled-coil containing protein kinase 2)
- NOL12 (nucleolar protein 12)
- TADA2A (transcriptional adaptor 2A)
- CDK18 (cyclin dependent kinase 18)
- VCAN (versican)
- MMP16 (matrix metallopeptidase 16)
- CLSTN2 (calsyntenin 2)
- CLIC2 (CLIC family member 2)
- GSPT1 (G1 to S phase transition 1)
- NFIB (nuclear factor I B)
- GSK3A (glycogen synthase kinase 3 alpha)
- GOLGA2 (golgin A2)
- COL1A1 (collagen type I alpha 1 chain)
- GPC3 (glypican 3)
- CACNA1H (calcium voltage-gated channel subunit alpha1 H)
- RCAN1 (regulator of calcineurin 1)
- ANKRD6 (ankyrin repeat domain 6)
- ALPI (alkaline phosphatase, intestinal)
- OPRPN (opiorphin prepropeptide)
- PITPNM1 (phosphatidylinositol transfer protein membrane associated 1)
- CYP1B1 (cytochrome P450 family 1 subfamily B member 1)
- DFFB (DNA fragmentation factor subunit beta)
- FGF23 (fibroblast growth factor 23)
- DUSP10 (dual specificity phosphatase 10)
- TNFAIP3 (TNF alpha induced protein 3)
- SFI1 (SFI1 centrin binding protein)
- VPS33A (VPS33A core subunit of CORVET and HOPS complexes)
- SLC11A1 (solute carrier family 11 member 1)
- NLGN1 (neuroligin 1)
- EVI5 (ecotropic viral integration site 5)
- DNAJC3 (DnaJ heat shock protein family (Hsp40) member C3)
- TIGD6 (tigger transposable element derived 6)
- AFAP1 (actin filament associated protein 1)
- VIPR1 (vasoactive intestinal peptide receptor 1)
- BIN1 (bridging integrator 1)

Decreased expression (99):
ABHD17B ACTL8 ALS2CL ARHGAP45 ARMC6 ASB7 BAHCC1 BBC3 BBS1 BBS7 BRAF C10orf88 C5AR2 CAMKMT CCNO CHKB CORT CPSF7 CYP26A1 DCAF16 DNALI1 DYNC2H1 EAF2 ETAA1 FBXO3
FILIP1L FLJ22184 FMO4 GDAP1 GTF2A1 GTPBP2 GTPBP6 H2BC7 HIRA HLA-J HOXC8 HYI ITPRID2 JAK2 JMJD4 KIAA0319L KLHL27 LDAF1 LOC100272216 LYPD3 MAP9 MAPK12 MED15 MRM1 MT1H
NAG18 NECAB3 NLK NLRX1 NPY1R NR1H3 OLFML3 OSGEPL1 PCDHB3 PDZK1 PLEKHA6 POLR1B PPP1R3C PPT2 PRB3 RAB23 RAB35 RBL1 REPS2 RNF19A RPAP2 RPGR RWDD3 SDC3 SEC61A2
SETD1A SKA1 SLC12A6 SLC12A9 SNAPC2 ST3GAL5 STIM1 SYT17 TFAP4 TMC5 TMPRSS3 TMPRSS4 TRAPPC14 TRPC4AP UGGT2 USB1 USP5 USP6NL VEGFB WDR7 WDR76 ZCWPW1 ZNF141 ZNF253
